Gene set: ZW10
Species: Homo sapiens
Database: Harmonizome dataset CM4AI KOLF21J CRISPRi Gene Perturbation Atlas
Description: zw10 kinetochore protein. This gene encodes a protein that is one of many involved in mechanisms to ensure proper chromosome segregation during cell division. This protein is an essential component of the mitotic checkpoint, which prevents cells from prematurely exiting mitosis. [provided by RefSeq, Aug 2011] (NCBI Entrez Gene Database, 9183)
Set type: gene perturbation
Association: gene-gene perturbation associations by differential expression of gene A following perturbation of gene B
Measurement: gene expression by RNA-seq

Increased expression (253):
HLF, UGT1A8, GLUD2, PDYN, FOXA1, HES3, UNC13C, PCDHGB3, RASSF10, PDE7B, LYVE1, MGAM2, MUC1, HCRTR1, UPK3A, ARID3C, WDR87, AKR7L, ADGRE3, IGFL2, KLRK1, PLIN1, SLC16A11, CYP2E1, OLIG3,
OLIG2, SULT1A2, TRIM42, NEUROG2, MMP21, CAPS, TNFSF4, KRTAP5-5, CLCF1, FGF4, FGF6, BTBD19, SMIM5, SHISA7, MS4A18, GDNF, ADH1A, ALPK2, FBLN7, UNC45B, CXCL1, TRPV2, GADL1, ABCG4, USP50,
NRGN, TMPRSS11F, CIMIP3, MYH6, FIMP1, ABCC12, BDKRB2, TMEM265, DOK7, IMPG2, GATA3, GATA2, GATA4, AANAT, LTB4R2, ELFN2, PNMA8C, SMIM43, TEX13D, CFAP157, DYNLT4, PLAAT2, NSG2, CPHXL2, ANGPTL8,
GOLGA6L7, SDR16C5, MFRP, FAM131C, CYP2F1, ITK, VIT, OASL, HHEX, RAET1G, USH1G, NRN1, WEE2, SLCO1B3, IL31RA, CALCA, ULBP2, SAMD11, IL1RN, PTH, CDKN2A, NPFF, PRRT4, MIP, PGC,
IL6, MSX1, GPR75, MFSD6L, LRRIQ3, RNASE11, GOLGA6C, F2RL3, TAF7L, CLEC4D, MAMLD1, GABRR3, CRHR1, IL11, C20orf144, RESP18, C11orf96, BAIAP3, TP53AIP1, PCDHGB4, EBF4, TSNAXIP1, SOWAHA, CNTF, RAD21L1,
DYDC1, LCT, ZBP1, SPATA9, CTXN2, ADAP1, ABLIM3, SERPINB2, LAMB3, FAM151A, CXorf58, EOMES, LRRC24, DLGAP4, SIDT1, CFB, CLEC1A, CYTH4, SPEF1, COL9A2, TUBA4B, DMRT1, NT5C1B, ART1, CA5A,
OR4D1, BCL2L15, AKR7A3, QRFP, CRTAM, THEM5, SP100, PLA2G2C, MMP10, AMER2, POTEE, CLCA4, PGM5, TTC36, ASAH2, BCAS1, ALLC, TSKS, MMP12, FAM25G, KIF4B, CDCP2, CDC14C, ACAP2, LPO,
POTEF, CELA2B, RIOK3, HBEGF, DDX60L, IFI16, PPM1M, CARD14, ARRDC2, C9orf78, ARHGEF4, RUMY4, YBX2, TRABD2A, GRIN2D, GNL1, ARNT2, IQANK1, SMN2, SURF6, MRPL1, PTPN14, EMD, COL2A1, WDR55,
MYEF2, ST3GAL6, ZNF678, NATD1, GSDMA, HLA-DPA1, SLC15A5, NAPA, BBS12, NAB1, SORBS3, VIL1, CCT7, PRDM14, GANAB, PLCXD3, CCNA1, INO80B, FGD3, YAF2, CD151, CCAR2, LRRC4B, GINM1, PPFIBP2,
ATOSB, LIPA, KIF1C, FRMD3, GDAP1, IFNGR2, SLC24A4, NME5, PLD6, NPB, GGACT, ACSL6, ZNF572, AQP3, MTFR2, SEC11A, DAB1, SLC30A5, ABHD17C, NUP155, PAK5, SLC41A1, MRPS34, ZNF280B, DNAJC27,
CAP1, SMG8, SERPINB6

Decreased expression (102):
- EMCN (endomucin)
- ETNPPL (ethanolamine-phosphate phospho-lyase)
- ADORA1 (adenosine A1 receptor)
- ZNF582 (zinc finger protein 582)
- AKAP14 (A-kinase anchoring protein 14)
- ECE2 (endothelin converting enzyme 2)
- IFIH1 (interferon induced with helicase C domain 1)
- LMO2 (LIM domain only 2)
- NFAM1 (NFAT activating protein with ITAM motif 1)
- ANKRD37 (ankyrin repeat domain 37)
- NUTM2A (NUT family member 2A)
- POU3F4 (POU class 3 homeobox 4)
- S100A1 (S100 calcium binding protein A1)
- LGR6 (leucine rich repeat containing G protein-coupled receptor 6)
- CHD5 (chromodomain helicase DNA binding protein 5)
- PPP1R3D (protein phosphatase 1 regulatory subunit 3D)
- GID8 (GID complex subunit 8 homolog)
- HDHD3 (haloacid dehalogenase like hydrolase domain containing 3)
- TEX101 (testis expressed 101)
- ARMC12 (armadillo repeat containing 12)
- GRID1 (glutamate ionotropic receptor delta type subunit 1)
- APOBEC3G (apolipoprotein B mRNA editing enzyme catalytic subunit 3G)
- C9orf43 (chromosome 9 open reading frame 43)
- ETV3L (ETS variant transcription factor 3 like)
- SP110 (SP110 nuclear body protein)
- PNLIPRP1 (pancreatic lipase related protein 1)
- GOLGA8H (golgin A8 family member H)
- SLC4A1 (solute carrier family 4 member 1 (Diego blood group))
- SYT15B (synaptotagmin 15B)
- MPPED1 (metallophosphoesterase domain containing 1)
- SLC46A2 (solute carrier family 46 member 2)
- JSRP1 (junctional sarcoplasmic reticulum protein 1)
- RAD9B (RAD9 checkpoint clamp component B)
- IDO2 (indoleamine 2,3-dioxygenase 2)
- FBXO48 (F-box protein 48)
- LRRC43 (leucine rich repeat containing 43)
- SNAI1 (snail family transcriptional repressor 1)
- PIK3R2 (phosphoinositide-3-kinase regulatory subunit 2)
- MAT2A (methionine adenosyltransferase 2A)
- VLDLR (very low density lipoprotein receptor)
- MRPS18C (mitochondrial ribosomal protein S18C)
- RBFOX1 (RNA binding fox-1 homolog 1)
- TRIP12 (thyroid hormone receptor interactor 12)
- DNAJA4 (DnaJ heat shock protein family (Hsp40) member A4)
- PCNX4 (pecanex 4)
- AIMP2 (aminoacyl tRNA synthetase complex interacting multifunctional protein 2)
- MYOM1 (myomesin 1)
- RAB9B (RAB9B, member RAS oncogene family)
- ATP2B2 (ATPase plasma membrane Ca2+ transporting 2)
- HLA-DRA (major histocompatibility complex, class II, DR alpha)
- EMC10 (ER membrane protein complex subunit 10)
- NCKAP5L (NCK associated protein 5 like)
- FMO5 (flavin containing dimethylaniline monoxygenase 5)
- MYH11 (myosin heavy chain 11)
- KLK8 (kallikrein related peptidase 8)
- PKP3 (plakophilin 3)
- DNPH1 (2'-deoxynucleoside 5'-phosphate N-hydrolase 1)
- ZNF763 (zinc finger protein 763)
- CRCP (CGRP receptor component)
- GLI2 (GLI family zinc finger 2)
- LRATD1 (LRAT domain containing 1)
- ADAMTS15 (ADAM metallopeptidase with thrombospondin type 1 motif 15)
- PLPP1 (phospholipid phosphatase 1)
- WDR20 (WD repeat domain 20)
- U2AF2 (U2 small nuclear RNA auxiliary factor 2)
- HK2 (hexokinase 2)
- TIMM10B (translocase of inner mitochondrial membrane 10B)
- LRCH3 (leucine rich repeats and calponin homology domain containing 3)
- COPB1 (coat protein complex I subunit beta 1)
- ZNF212 (zinc finger protein 212)
- PAXBP1 (PAX3 and PAX7 binding protein 1)
- DHRS7B (dehydrogenase/reductase 7B)
- TLK2 (tousled like kinase 2)
- F2R (coagulation factor II thrombin receptor)
- PAH (phenylalanine hydroxylase)
- DDX60 (DExD/H-box helicase 60)
- CNR1 (cannabinoid receptor 1)
- LMNB2 (lamin B2)
- RPH3A (rabphilin 3A)
- STX19 (syntaxin 19)
- H3C7 (H3 clustered histone 7)
- FBN2 (fibrillin 2)
- H4C6 (H4 clustered histone 6)
- KMT5A (lysine methyltransferase 5A)
- EIF5 (eukaryotic translation initiation factor 5)
- GRAMD2A (GRAM domain containing 2A)
- CNGA4 (cyclic nucleotide gated channel subunit alpha 4)
- ABCB4 (ATP binding cassette subfamily B member 4)
- DECR2 (2,4-dienoyl-CoA reductase 2)
- POT1 (protection of telomeres 1)
- ATL3 (atlastin GTPase 3)
- FASTKD1 (FASTK mitochondrial RNA regulator 1)
- ANO8 (anoctamin 8)
- RPUSD3 (RNA pseudouridine synthase D3)
- CCDC71 (coiled-coil domain containing 71)
- CHD8 (chromodomain helicase DNA binding protein 8)
- MTREX (Mtr4 exosome RNA helicase)
- DYNLT5 (dynein light chain Tctex-type family member 5)
- VPS51 (VPS51 subunit of GARP complex)
- ZMYM5 (zinc finger MYM-type containing 5)
- LARP4 (La ribonucleoprotein 4)
- FIS1 (fission, mitochondrial 1)
